Organism: Homo sapiens
Source: Enrichr library LINCS L1000 Chem Pert Consensus Sigs
Set type: genes differentially expressed after treatment with a drug or compound
Resource: https://maayanlab.cloud/sigcom-lincs/#/Download

Up-regulated or higher (237):
TSPAN13, SCAND1, RBM6, CUX1, SHTN1, HSD17B12, AACS, CEMIP2, COL4A5, ZNF451, OAT, CHGB, ROGDI, GSTZ1, ASH2L, SLC25A4, DAG1, KDM5D, SMARCA5, TRMT5, GOLGA8H, PEG10, VAMP3, CASP3, ATP5IF1,
TTC39A, HSD17B4, PLXNA3, DNAJC6, NASP, UBR4, RBM25, ARFGEF1, TUBB6, HDAC1, RBM3, TSPAN3, CCDC85B, TUBB3, ARL3, PIK3R3, BNIP3, DDX3Y, PDCD6IP, DAPK1, PCDH17, CPEB1, CIRBP, DSP, TFF1,
ACADVL, RBBP7, SLC25A11, SETBP1, PDPK1, R3HDM1, BNIP3L, UCP2, SERPINB1, FBXO21, CYTH2, SNRNP25, MYO6, DUSP14, KDM7A, PPP1CC, FUCA1, GSTM3, UPF3A, MOAP1, FOSB, DPP8, AKR7A3, WASHC4, ALDH2,
CCNF, FAM193A, MYCL, STXBP1, ADI1, LBP, PI4KA, PCYOX1, PFN2, RUBCN, TUFT1, WDR47, JAK1, TM7SF2, TAX1BP3, COL4A6, VAMP1, PCDH9, MMP10, TM9SF3, DMTF1, PCCB, MAP3K3, FOCAD, COX7A1,
RCOR1, CPNE3, EGR1, PTCH1, EFHC1, KLK5, NADK, ANKRD11, DYNC1H1, GNB5, DCAF10, LRBA, SPG7, DMXL2, GTF3C1, WDR19, TUBA1A, TRIM8, TCAF1, SMYD2, BTBD3, ALG13, ZKSCAN1, RERE, CLIC3,
HERC1, CHD4, MXD4, AKR7A2, PSIP1, USP9X, LAGE3, PNKP, EZR, MICU2, FZD7, PPP2R5A, CYBA, UBE2S, NXN, KIF2C, THOC2, EFNB2, LAMP5, HHEX, EIF4G3, NID2, MYBL1, CAAP1, TUBB4B,
LDOC1, CDO1, RSRP1, DMAC2L, ENAH, CCDC92, PAPSS1, KDM1A, IFT25, RPS4Y1, VCL, FGA, RTN3, SELENOP, ATP2A3, CHMP4A, SIK1, CRTAP, SPAG7, PUF60, TIMELESS, RNPEP, DEGS1, MYCBP2, PHACTR2,
ANKRD10, PIN1, AKIRIN1, DHTKD1, UBE2A, INSM1, LASP1, NEO1, DAAM1, GRB14, ALDOA, LIG1, UGCG, ANOS1, LRPAP1, STUB1, NDNF, NRCAM, BRD2, PPP3CB, FAM50A, POLR2L, ASCL1, CADM1, ASMTL,
ENTPD4, RAP1GDS1, SMC1A, PNMA1, ZZEF1, KPNA2, PBX3, ABCA5, PKN2, SLC25A6, ODC1, PRKAR2B, AHCYL2, CRYBG3, MAST2, GDI1, GREB1, IMPDH2, SIRT1, RUFY3, OLFM1, MARCKSL1, ARMCX2, WASL, KLHDC2,
TECPR2, VCP, TRRAP, ORM1, KCNK3, NMT2, MATN2, GALC, TFF3, EIF1AY, CALCA, MCAM

Down-regulated or lower (245):
ABLIM1, ACAA2, ACSL5, ACTG2, ADGRG1, ADORA2B, ALDH1A3, ALG5, ALOX5AP, ANK2, ANPEP, ANXA1, APOD, APOL3, APOL6, AQP3, ARHGAP15, ARHGDIB, ASNS, ATF1, AZGP1, BCAT1, BHLHE41, BIRC3, C1R,
C1S, CALB1, CASP4, CBR3, CCL2, CCL20, CD200, CD27, CD3D, CD52, CD69, CD74, CDA, CDC42EP3, CEACAM1, CEACAM5, CEACAM6, CEBPB, CFD, CHORDC1, CLC, CLEC2B, CLEC5A, CLN3, CNN3,
COCH, COL6A2, COLEC12, CRABP2, CRYBG1, CRYZ, CSTA, CTSF, CXCL14, CXCL5, CXCL8, CYB561, DCTPP1, DEFB1, DHRS3, DHRS7, ECH1, ECM1, ELOVL6, EMP1, EMP3, ENPEP, EVI2A, EXOSC8, FABP7,
FAH, FAS, FGFBP1, FHL2, FKBP11, FOXO4, FSD1, FXYD5, GBP1, GBP2, GDF15, GLUL, GMFG, GNG11, GNPDA1, GOLT1B, GPR171, GYPC, HERC6, HERPUD1, HLA-DRA, HMGCS2, HMOX1, HOMER3, HOPX,
HOXB7, HPGD, HSPB1, HSPE1, HTATIP2, ICAM2, ICAM3, ID3, IFI16, IFI44, IFIT1, IFIT3, IFIT5, IFITM1, IFITM2, IFITM3, IFRD2, IGF2BP3, IGFBP3, IGFBP4, IL17RB, IL1RN, IL2RB, IL7R, INHBA,
IRS2, ITK, JADE2, JMJD6, KCNN4, KRT17, KRT18, LOX, LPAR1, LPAR6, LY6D, MAFB, MAGEA3, MAGEA6, MAGOHB, MAL, MAPK13, MFAP2, MGAM, MLLT11, MMP7, MMP9, MPO, MT1E, MXI1,
MYH11, NDUFAF4, NETO2, NMI, NUCB2, NUPR1, OAS1, OAS2, PARP2, PCOLCE, PDE4A, PDE4B, PDLIM2, PERP, PHGDH, PI3, PLAAT4, PLAC8, PLBD1, PLIN2, PLPP2, PLTP, POGLUT2, POLE2, POSTN,
PRELID3B, PRKCA, PRSS8, PSMB8, PSMB9, PTGER2, PYCR1, RAB13, RAB25, RAB29, RABEPK, RAP1GAP, RASGRP1, RCN1, RGS1, RGS19, RNASE2, RNF128, RNF167, S100A11, S100A2, S100A9, S100P, SAMSN1, SDC1,
SECTM1, SERPINA1, SERPINB2, SGCE, SLA, SLC1A1, SLC1A3, SLC2A10, SLC38A1, SLC39A14, SLC39A8, SLC7A1, SLC7A11, SMAGP, SORBS2, SORBS3, SPINK1, SPINK5, SPR, SPRY2, SRPRB, STEAP1, TARP, TFPI2, TM4SF1,
TMEM97, TNFAIP6, TNFRSF11B, TPSAB1, TPSB2, TRIB3, TRIM14, TRIP6, TSC22D3, TSPAN4, TSPO, UBE2L6, UGT2B28, UQCRH, VCAN, XBP1, ZDHHC6, ZNF232, ZNF586, ZNF91

Gene list: I-BET-762
